CEBPG KD HUMAN GSE50588 CREEDSID GENE 2784 UP
Homo sapiens, ChEA3 benchmark signatures

Content: genes that go up after a single transcription factor is knocked out, knocked down or overexpressed (GEO study)

Genes (304):
AASDHPPT, ABCA6, ACAD8, ACAT2, ACOT7, ACOT8, ACSL4, ADPRH, AHSA1, AKAP13, AKIRIN1, ALDH4A1, ANKLE1, ANXA2R, AP1G2, APAF1, ATF4, ATF7IP2, ATG2A, ATP5F1EP2, ATP6V1A, ATXN7L3, AUTS2, B2M, B3GALNT1,
BEX5, BRF2, BTBD1, C2CD5, CADM1, CAMSAP2, CARM1, CBR1, CCDC88C, CCN2, CCND2, CD22, CD69, CDR2, CENPK, CENPL, CHD8, CHORDC1, CLDN12, CLINT1, CMBL, CMTR1, COL5A1, COMMD2, COPS6,
COX7C, CRK, CSRNP1, CXCL8, CXCL9, CXCR4, CXCR5, CYSTM1, CYTH1, CYTH3, DACT1, DCP1A, DCP2, DHX35, DNAJC13, DPY19L1, DSC2, DSTN, DTX3L, DUSP1, DUSP2, DYRK2, EAPP, EFCAB11, EGR1,
EIF2AK3, EIF3L, ENOPH1, ENPP2, ERICH3, ETNK1, EXOSC5, EXT2, FAABTP, FAF2, FBRS, FBXO10, FBXO7, FBXW9, FHIP1B, FKBP15, FLNA, FOS, GAB2, GADD45A, GAK, GALM, GATAD2A, GCNT2, GEN1,
GLUD1, GMPPA, GNB2, GNPTG, GPKOW, GRINA, HERC2, HILPDA, HIPK2, HK1, HLA-DOA, HLA-DPA1, HMOX1, HTATIP2, HTRA2, HYOU1, IGFBP4, IL4I1, ILF3, INPP4B, INPP5D, INTS13, IQGAP1, ITGA1, KCTD6,
KDM2A, KDM3B, KIAA1586, KIF11, KIF13B, KIF15, KLC1, KTN1, LAS1L, LAX1, LCE1B, LGALS1, LGALS3, LGALS8, LMNA, LPCAT3, LRRC31, MAP1LC3A, MAP2K2, MBD6, MBTPS2, MCCC1, MCU, MGAT1, MGLL,
MGRN1, MIB2, MMS19, MOK, MRPL38, MRPL57, MTA3, MTMR6, MYO1E, NAB1, NARF, NCK2, NDUFB9, NELFB, NFAT5, NIPA1, NISCH, NNT, NOL4, NPLOC4, NQO2, NR3C1, OTUD6B, PACS1, PAPOLA,
PAQR8, PDGFD, PEX6, PHF20, PIGC, PIK3CA, PLEC, PNPLA6, POLQ, POLR1C, POLR2G, POLR3A, POU2F2, PPARG, PPP1R16B, PRPF40A, PSAP, PTDSS2, PTGR1, PTMS, PTPRK, PTTG1IP, PUF60, RAB30, RBM38,
RGS2, RHBDD2, RHOC, RINL, RNF138, RNF24, RPL13P5, RPL37A, RPL8, RPS15A, RSL1D1, S1PR4, SAP130, SAT1, SBNO2, SCAF4, SEC61A1, SEMA7A, SERINC2, SETX, SH3BP1, SH3GL1, SH3GLB1, SH3YL1, SHOC2,
SIRT5, SLAMF1, SLC12A2, SLC35A4, SLC39A14, SLC43A1, SLC5A3, SLFN5, SLK, SMNDC1, SND1, SNORD6, SOX9, SP110, SPATS2, SRC, SRRM2, SSH1, STIM1, STK10, STK36, STX10, STXBP4, SUSD5, SYNE2,
TAF11, TAF4B, TAOK1, TBC1D10B, TBP, TCAIM, TCTN3, TDRD7, THOC6, TIPE3, TMCO1, TMED1, TMEM184B, TNFSF9, TOR4A, TP63, TPD52L2, TRAF1, TRIP12, TRMT44, TRMT61A, TRPC4AP, TRPV2, TSC22D2, TWF2,
TXNIP, UBB, UBR4, UCK2, UNC119, UPF3B, USF2, USP5, VAC14, VAMP2, VPS50, WDR7, WFDC2, XPO1, YWHAH, ZBTB32, ZC3H15, ZFYVE27, ZMYM2, ZMYM3, ZNF384, ZNF438, ZNF559, ZNF692, ZNF75A,
ZNF768, ZNF883, ZNF91, ZSWIM8
